Gene list: BRD-K32501161_GBR 12909 dihydrochloride_HA1E_24.0_h_10.0_um
Species: Homo sapiens
Database: Harmonizome dataset LINCS L1000 CMAP Signatures of Differentially Expressed Genes for Small Molecules
Set type: small molecule perturbation
Association: gene-small molecule associations by differential expression of gene following small molecule perturbation
Measurement: gene expression by L1000 assay

Increased expression (73):
- CD55 (CD55 molecule (Cromer blood group))
- CLCA4 (chloride channel accessory 4)
- CHI3L1 (chitinase 3 like 1)
- NPIPB3 (nuclear pore complex interacting protein family member B3)
- 1060P11.3
- ZNF83 (zinc finger protein 83)
- FAS (Fas cell surface death receptor)
- PMAIP1 (phorbol-12-myristate-13-acetate-induced protein 1)
- CDC42BPA (CDC42 binding protein kinase alpha)
- GCH1 (GTP cyclohydrolase 1)
- STC2 (stanniocalcin 2)
- EIF5A (eukaryotic translation initiation factor 5A)
- TSC22D3 (TSC22 domain family member 3)
- SLC4A4 (solute carrier family 4 member 4)
- MTHFD2 (methylenetetrahydrofolate dehydrogenase (NADP+ dependent) 2, methenyltetrahydrofolate cyclohydrolase)
- N4BP2L2 (NEDD4 binding protein 2 like 2)
- IFRD1 (interferon related developmental regulator 1)
- PCK2 (phosphoenolpyruvate carboxykinase 2, mitochondrial)
- ACAT2 (acetyl-CoA acetyltransferase 2)
- DPP4 (dipeptidyl peptidase 4)
- SHMT2 (serine hydroxymethyltransferase 2)
- XPOT (exportin for tRNA)
- CLIC5 (CLIC family member 5)
- ACTA2 (actin alpha 2, smooth muscle)
- DDIT3 (DNA damage inducible transcript 3)
- PLEKHM1 (pleckstrin homology and RUN domain containing M1)
- CTSA (cathepsin A)
- NELL2 (neural EGFL like 2)
- ITGA6 (integrin subunit alpha 6)
- SLC38A1 (solute carrier family 38 member 1)
- ASNS (asparagine synthetase (glutamine-hydrolyzing))
- CARS1 (cysteinyl-tRNA synthetase 1)
- PSAT1 (phosphoserine aminotransferase 1)
- CHGB (chromogranin B)
- CD52 (CD52 molecule)
- DDIT4 (DNA damage inducible transcript 4)
- STAP1 (signal transducing adaptor family member 1)
- CDKN1A (cyclin dependent kinase inhibitor 1A)
- LY96 (lymphocyte antigen 96)
- NT5DC2 (5'-nucleotidase domain containing 2)
- CYBB (cytochrome b-245 beta chain)
- LTB (lymphotoxin beta)
- VEGFA (vascular endothelial growth factor A)
- CHAC1 (ChaC glutathione specific gamma-glutamylcyclotransferase 1)
- CBS (cystathionine beta-synthase)
- TRIB3 (tribbles pseudokinase 3)
- EIF4A1 (eukaryotic translation initiation factor 4A1)
- CA1 (carbonic anhydrase 1)
- TPP1 (tripeptidyl peptidase 1)
- TXNRD1 (thioredoxin reductase 1)
- SLC7A11 (solute carrier family 7 member 11)
- FST (follistatin)
- IKBKE (inhibitor of nuclear factor kappa B kinase subunit epsilon)
- SCGB2A2 (secretoglobin family 2A member 2)
- ABLIM1 (actin binding LIM protein 1)
- HMOX1 (heme oxygenase 1)
- XIST (X inactive specific transcript)
- MDK (midkine)
- EIF1 (eukaryotic translation initiation factor 1)
- DUSP6 (dual specificity phosphatase 6)
- AARS1 (alanyl-tRNA synthetase 1)
- TNFRSF21 (TNF receptor superfamily member 21)
- KCNJ2 (potassium inwardly rectifying channel subfamily J member 2)
- POSTN (periostin)
- GDF15 (growth differentiation factor 15)
- CDC42EP3 (CDC42 effector protein 3)
- MARS1 (methionyl-tRNA synthetase 1)
- ATF4 (activating transcription factor 4)
- PHGDH (phosphoglycerate dehydrogenase)
- PIK3CA (phosphatidylinositol-4,5-bisphosphate 3-kinase catalytic subunit alpha)
- SGK1 (serum/glucocorticoid regulated kinase 1)
- NEAT1 (nuclear paraspeckle assembly transcript 1)
- C6orf62 (chromosome 6 open reading frame 62)

Decreased expression (59):
SORBS1, SRPX, FHL1, ACKR3, GATM, PFKFB3, AOX1, GPI, PROM1, DEFB1, CCNF, GSTM3, BICC1, TGM2, NRN1, PTGES, EPB41L2, RHOB, DPT, TIAM1, CAV2, CBR3, FAM3C, PGM1, HES1,
ATP6V0E1, HSPB8, TMEM45A, AK4, NFIB, SERPING1, RNF167, CAV1, APOD, BNIP3, CCL2, AFF1, MGP, RARRES1, MYRF, PLAGL1, IGFBP3, TSPYL5, SOX4, KDM3A, ADA, PIK3R1, RPS11, ADH1B, SPAG4,
MATN2, TNS1, CTSC, STC1, AHNAK2, TSPAN13, RPL37A, SLC2A1, TPD52L1
